Organism: Homo sapiens
Source: Enrichr library Sciplex Drug Perturbation Signatures 2025
Set type: genes differentially expressed after treatment with a drug or compound
Resource: https://jaspar.elixir.no/

Up-regulated or higher (499):
AAK1, ABAT, ABCA12, ABHD18, ABL2, ABTB2, ACER2, ACTG1, ADAMTS17, AEBP2, AFF1, AKAP13, ANKRD17, ANXA4, AP1G1, AP1S1, AP1S3, AREG, ARHGAP10, ARHGAP12, ARHGEF3, ARID1B, ARIH1, ARL15, ARL6IP1,
ARPC2, ARSD, ASCC3, ASTN2, ATOSA, ATP2B4, ATP5F1E, ATP6V1G1, ATRNL1, ATRX, ATXN1, ATXN3, B4GALT1, BABAM2, BASP1, BBX, BCAS4, BCL2L1, BCL2L11, BCL2L13, BCL7A, BICD1, BIRC6, BMP7, BRAF,
BRD10, BRD4, CABLES1, CADPS2, CALCR, CALU, CAMK1D, CAMK2D, CAP1, CAPN2, CAPN8, CAPNS1, CASK, CBR4, CCDC91, CCN5, CCND1, CCNK, CCSER1, CDPF1, CEMIP2, CERS6, CFAP44, CHFR, CHLSN,
CHST15, CLIC4, CLIP1, CLSTN2, CLU, CMBL, CNNM2, COL4A5, COMMD1, CORO1C, CPA6, CRACDL, CREB1, CRIM1, CSNK1G1, CST3, CTBP2, CUEDC1, CUX1, CYFIP2, DAPK3, DCLK1, DCTN4, DDB2, DDHD1,
DDX18, DEK, DENND4C, DHX15, DIP2B, DLC1, DLG1, DNM1L, DOCK8, DSCAM, DSPP, DSTN, DTNA, DUSP16, EEF1A1, EEIG1, EGR1, EHD4, EHMT1, EIF2AK1, EMB, EMC3, EMCN, ENSA, EPB41L5,
EPHA4, EPS15, EPS8, EPS8L2, ERC2, ERRFI1, ESYT2, ETFA, EXOC4, EXT1, EXTL3, EZR, F11R, FAM120A, FAM120AOS, FAM168B, FAM193A, FBXO11, FBXO22, FBXO34, FLNA, FOCAD, FOXA1, FOXK1, FOXO1,
FOXP1, FRAS1, FRMD5, FTH1, FUT8, FYCO1, GALNT15, GBE1, GDF15, GLRX3, GMDS, GNA14, GPBP1, GPHN, GREB1, GSN, GTF2IRD1, H1-10, H3-3B, HDGF, HIP1, HIPK2, HMGN1, HNRNPA2B1, HPCAL1,
HRNR, HSPB1, IARS2, IER3, IGDCC3, IGF1R, IGSF1, IMMP2L, INPP4B, IQGAP1, IRS1, ITCH, ITFG2, ITGB5, ITPKC, JAK2, JMJD1C, JUP, KANK2, KCMF1, KDM5B, KHSRP, KIAA1217, KLF10, KMT2C,
KMT5B, KRTAP11-1, LARP4, LATS1, LCOR, LGALS3, LIN7A, LITAF, LMNA, LOC102724023, LONRF2, LRBA, LRCH1, LRCH3, LRP1B, LRRC58, LRRFIP1, LUC7L, LYPLA1, MAML3, MAN1A1, MAP3K20, MAP3K9, MAP4, MAP4K4,
MAPK10, MAPK14, MARCHF6, MB21D2, MBD5, MBNL1, MCC, MDM2, MECP2, MED13L, METTL16, MGMT, MIDEAS, MINDY2, MLLT10, MMAB, MON2, MORF4L2, MPP2, MRPL13, MRPL41, MRTFA, MTDH, MTMR3, MTPN,
MTSS1, MXD4, MYH14, MYO1B, NAALADL2, NACC2, NALF1, NAV1, NCKAP5, NCOR1, NDUFAB1, NDUFAF6, NDUFS8, NEBL, NECAB1, NEDD9, NEK10, NFIB, NHERF1, NIBAN2, NINJ1, NOL11, NOS1AP, NRAS, NRCAM,
NSD1, NUBPL, NXN, OGA, OSBPL10, OSBPL2, PABPC1, PALLD, PAN3, PAPOLA, PAPSS2, PAWR, PBX1, PCDH7, PCDHB16, PCNX2, PDCD4, PDE7A, PDLIM5, PDS5A, PERP, PFDN1, PHACTR2, PHF14, PHLDA3,
PHYKPL, PIK3C2A, PKP4, PLK2, PNKD, POLG2, PPDPF, PPFIA1, PPM1D, PPM1H, PPM1L, PPP1R1C, PPP2R3A, PPP4R3A, PRAG1, PRICKLE2, PRKD2, PRKX, PRLR, PRR11, PSD3, PSMA7, PTBP3, PTK2, PTMA,
PTPN13, PTPRE, PTPRG, PTPRK, PUM2, RAB10, RAB11FIP1, RAB31, RAB7A, RALGAPA1, RAP1B, RAPH1, RASSF3, RBFOX2, RBM47, RBM6, RC3H1, REST, REV3L, RIC1, RMND5A, RNF139, RNF150, RNF213, RPL10A,
RPL12, RPL13A, RPL15, RPL18, RPL19, RPL23A, RPL27, RPL28, RPL30, RPL35A, RPL36A, RPL37A, RPL4, RPL5, RPL7A, RPL8, RPLP0, RPLP2, RPS11, RPS15, RPS17, RPS19, RPS2, RPS21, RPS27,
RPS3, RPS4X, RPS6, RPS6KA3, RPS8, RPS9, RPSA, RRM2B, S100A10, SAMD12, SAMD4A, SAP30BP, SCAF4, SCAI, SCAMP1, SCCPDH, SDC4, SDK1, SEMA3C, SEPTIN9, SERINC3, SERINC5, SESN2, SET, SGMS1,
SIDT1, SIL1, SINHCAF, SLC12A2, SLC17A5, SLC25A21, SLC30A9, SLC39A11, SLC7A2, SMAD3, SMAD5, SMARCA4, SMURF1, SNRNP200, SNW1, SOS1, SOX4, SPAG9, SPATA17, SPRED2, SPTBN1, SPTSSB, SRGAP1, SRPK2, SSR4,
STAT3, STK38, SULF2, SUMF1, SYT1, SYT12, SYTL2, TAF1, TANC1, TASP1, TBC1D23, TBK1, TFDP2, TFF1, THBS1, THRB, THSD4, TIAM1, TIGAR, TJP1, TLK2, TMEM131, TMEM144, TMEM64, TMEM87A,
TMEM87B, TNFRSF10B, TNRC6B, TOB1, TOM1L2, TOMM20, TOP2B, TOR1AIP2, TPD52, TPM1, TPM4, TRIM26, TSC22D2, TTC3, TUBA1C, TULP4, UBE2E2, UBE2H, UBE2I, UBR5, UGDH, UGGT1, USP24, UVRAG, VAMP8,
VGLL4, VPS13B, VPS13C, VPS72, VWA8, WDFY3, WDR43, WDR59, WNK1, WWTR1, XKR6, YES1, YME1L1, YWHAZ, ZBTB10, ZBTB11, ZFC3H1, ZFR, ZKSCAN1, ZMAT3, ZMYND8, ZNF292, ZNF609, ZNRF1

Down-regulated or lower (496):
AACS AATF ACACA ADAR ADCY1 ADIPOR2 AGTPBP1 AHCYL1 AHNAK AKAP1 ALG3 ALMS1 AMFR ANAPC5 ANGEL1 ANK3 ANKIB1 ANKRD50 ANP32B APLP2 APPBP2 APRT ARFGEF3 ARHGAP11B ARHGAP35
ARID2 ARID4B ARRDC3 ASH1L ASPM ASXL1 ATAD2 ATP1B1 ATP9A ATXN7 AUTS2 BAZ2A BCAP31 BCAS3 BDP1 BPTF BRCA1 BRCA2 BRI3BP BRIP1 BSG BTRC BUB1 CACNG4 CACUL1
CADM1 CALCOCO2 CAMSAP2 CANX CAPZB CASP8AP2 CCDC12 CCDC124 CCDC171 CCNF CCNI CDC37 CDC42BPB CDK13 CDKAL1 CDT1 CDV3 CELSR1 CELSR2 CENPB CENPP CEP112 CEP128 CHD1L CHD4
CIP2A CLTC CMC2 CMTM6 CNKSR3 CNOT1 COBL COG8 COL5A1 COP1 COPE COPS6 CORO1B COX6A1 CREBBP CRYBG1 CSE1L CSRP1 CTCF CTNND2 CUL4A CYB561 CYB5B CYBA DAD1
DBF4 DCAF10 DCAF6 DCDC2 DCPH1 DDX46 DGKZ DHCR7 DHRS7B DHTKD1 DIDO1 DIS3L DLGAP3 DNA2 DNAJC1 DNAJC22 DNM2 DNMT1 DOCK5 DOCK7 DST DYNC1H1 ECI1 EEF1A2 EEF1D
EIF2AK2 EIF2S1 EIF3A EIF4G3 ELAPOR1 ELP2 ENO1 EPN2 EPRS1 ERBB3 ERBIN ESPN ESR1 EVL EVPL FAF1 FANCA FANCC FANCI FAU FDPS FKBP15 FN1 FREM2 GABPB1
GAPDH GATA3 GFPT1 GFRA1 GINS1 GNA12 GNAQ GNAS GNGT1 GOLPH3 GPATCH8 GPBP1L1 GPC6 GPR137C GPS1 GPSM2 GSK3B GTF3C1 GTF3C2 GYS1 H4C3 HACD2 HDAC8 HELZ2 HERC6
HID1 HM13 HMGCS1 HNRNPC HNRNPR HP1BP3 HS6ST3 HSPD1 HSPH1 IFI27 IFI6 IFITM3 IGSF3 IMMT IPO9 IRX3 ISG15 ITGB1 ITPRID2 JAK1 JTB KAT6B KDELR2 KDM2B KIF13A
KIF18B KIF4A KMT2A KPNB1 KRT18 KRT8 KSR2 L2HGDH LARGE1 LDHA LDLRAD4 LGALS3BP LLGL2 LMAN2 LOC112694756 LRIF1 LRP12 MACF1 MACROD2 MACROH2A1 MALRD1 MAN1A2 MAP2K1 MAP3K3 MARK2
MAST4 MASTL MBOAT7 MBTD1 MCCC2 MCM3AP MCM7 MELK MGAT4A MICAL3 MKI67 MLPH MPHOSPH9 MRPS11 MRPS34 MRTFB MUC16 MUSK MVD MYBL1 MYBL2 MYDGF MYL6 MYO1D MYO1E
MYO5C MYO6 NASP NBAS NCAM2 NCOA3 NCOA6 NECTIN2 NEK7 NEMF NHSL1 NINL NIPBL NKAIN1 NOP56 NOP58 NPDC1 NPRL3 NR2F2 NR6A1 NRG3 NSD2 NSMCE2 NUCKS1 NUDC
NUP155 NUP188 NUP205 NUP210 NUP210L NXNL2 OAS3 OTUD7B P2RX4 PARD3 PARD6B PARP14 PCNT PDIA6 PDPR PDSS2 PDXK PEAK1 PHB1 PHB2 PHC3 PIEZO1 PIGM PIP4K2A PITPNC1
PKIB PKM PKN2 PLAA PLCB1 PLEC PLXDC2 POLK POLR2A POM121C POTEF PPA2 PPIB PPM1E PPP1CA PPP1R13B PPP2R3C PPP6R2 PPP6R3 PRC1 PREX1 PRKDC PRKG1 PRPF3 PRPF8
PRPSAP1 PRRC2B PRRC2C PRXL2A PSMC1 PTDSS1 PTGES2 PTGES3 PTPRA PTPRJ PUM1 R3HDM2 RABEP1 RABEP2 RABGAP1 RABGAP1L RABL6 RAD18 RAD51B RALGPS2 RANBP17 RAPGEF1 RBBP6 RBBP8 RBL1
RBM15 RBM4 RBM4B RFC2 RFWD3 RGS3 RHEB RHOBTB3 RMND1 RPL27A RPL29 RPRD1B RPS23 RPS5 RPS6KB1 RRP36 RSF1 RTF2 RTN4RL1 SCAMP2 SCD SCUBE2 SDCCAG8 SETX SEZ6L2
SF3B3 SFTPA2 SFXN2 SHANK2 SIPA1L3 SIVA1 SKA2 SKIC3 SLC24A3 SLC25A3 SLC25A36 SLC27A4 SLC29A2 SLC38A1 SLC39A6 SLC3A2 SLC44A2 SLC52A2 SLC9A2 SLC9A7 SLTM SMARCA5 SMG1 SPIDR SPNS1
SPOP SPPL2A SPTLC2 SQLE SRMS SRP54 SRRM1 SRSF4 SS18L1 SSH2 STAT1 STAT5B STIL SULT2B1 SYNE2 SYTL4 TAF15 TANC2 TAOK3 TAX1BP1 TBL1X TBL1XR1 TCF7L2 THADA TICRR
TIMELESS TM7SF2 TMBIM6 TMED3 TMED8 TMEM150C TMEM161A TMEM164 TMEM245 TMOD3 TMSB10 TMX1 TNPO3 TNRC18 TNRC6C TOP1 TOP6BL TOPBP1 TP53 TPD52L1 TPR TPX2 TRAPPC10 TRERF1 TRIM28
TRIM37 TRIM56 TRIO TRRAP TTC19 TTF2 TUBA1B TUBB4B TUFM TUG1 TXNDC12 TXNIP UBAC2 UBB UBC UBE2B UBE2L3 UBE3C UBN1 UPF2 UQCRC1 USP39 VCP VDAC2 VMP1
VRK1 WDR62 WWC1 WWOX WWP1 XBP1 XPO4 XRCC4 XRCC5 YWHAQ ZC3H14 ZCCHC14 ZFHX3 ZNF106 ZNF431 ZNF638 ZNF644 ZNF652 ZNF708 ZNF821 ZNRF3

Gene set: MCF7 AMG-900 1ΜM 24H
